# FUBP1 (DataSet_04_010)

Organism: Homo sapiens
Source: KnockTF
Method: differential expression after knockdown or knockout of a transcription factor or cofactor; direction is not given

Most changed genes, in the source's order (500):
EPB41L4A, GOLGA7B, ELF3, MYO3A, TMSB15B, SLC4A8, APOL3, HTRA3, CPA5, EFCAB5, MYH7B, LTBP2, ALOX12, MAPK8IP2, NRXN2, TSPAN32, MYO15B, MSH4, CTNNA2, MYL9, CRISP3, MUC4, CACNA1F, MT1X, PLLP,
ACVRL1, DOC2A, LGI4, ARAP2, FSTL4, BIN1, GAB4, SLC4A1, DNAH7, RUNDC3A, SLC29A4, FTCD, SHC2, DOCK10, SLCO3A1, GDF2, SSPOP, TRIM2, CXXC1P1, TMEM145, XAF1, TPRN, MAP3K15, COL7A1, NLRP7,
CYP11A1, SYP, MSR1, ALAS2, PGLYRP4, HTR1D, SCNN1D, CDYL2, ITGA6, PCYT1B, ANKRD33, ARHGEF16, SDC2, AQP1, EPB42, FZD3, PDE4D, PDZK1, TUBG2, PRTG, CYRIA, SDSL, SYT3, RNASE1, FLJ44511,
ERC2, HMCN1, OLFM2, BAIAP3, CNTNAP3, CATSPERB, FSIP1, ZSWIM5, TLR1, SORL1, HSPA12A, TANC1, PARP10, REEP1, NR5A2, SCN3B, PALM2AKAP2, CYP4F2, STRC, HDC, MYH3, LRP1, MCF2, SIGLEC6, CCDC148,
TRIM22, KLF7, LMF1, SLFN13, SYN1, ISG20, CYP3A5, PRKCE, DKKL1, SYTL2, LAMB3, TBC1D16, MGAM, ARHGAP23, JAG1, INHA, CLIP3, RPSAP9, ITGB4, TMC4, NXF4, IFI27, TNS1, ESPN, DISP2,
HDAC9, SFRP5, DDX60, PIGR, ARHGAP45, PVT1, GFAP, LCN2, FAM138E, LBX2, TNN, CAPN3, TUBA3C, COL4A2, SLC45A3, CATSPERG, LRGUK, RIC3, LBH, DPYD, TPRXL, RTN4R, TBC1D3, COL11A2, INPP1,
PKD1L2, ADRA2C, ABAT, BTBD2, NXF3, HERC6, ABCD1, OAS3, SEPTIN4, PDE1C, MMRN2, UBA7, DPEP2, CELF5, PANX2, AMY2B, SSX5, FARP1, CPXM1, ENG, ALOX5, C5AR1, KRT79, IFI6, KCP,
SLC7A8, TGFB1I1, CLEC18A, ZDHHC19, H19, FRZB, TULP2, ACSS1, BEST3, AZU1, TMEM198, APOC2, FLT3LG, SEMA4D, MEIS3, POF1B, CRIM1, LGMN, TTC39C, ZNF488, VASH2, COL6A6, ANG, DOK2, UBE2L6,
FMO5, FUBP1, RPS6KA2, JAK3, ANKFN1, KCNMA1, COL18A1, TKTL1, NAV2, FBXO2, RHCE, PBX1, MAP7D2, ARL4C, ZNF676, C1QL4, PRRT2, CEACAM19, TNFRSF14, CRIP3, GNGT1, CPZ, SCN8A, DUSP21, OPRL1,
ANO1, NKD1, DGKI, CA3, GNG7, PEG3, ZP3, CRYM, ABR, ZDHHC11, PANX3, ZNF660, LRRIQ3, ULBP2, ALS2CL, RASL10B, PSMB8, ANKAR, TUBB3, SLC16A4, GATA5, SAP25, DYSF, RIMS3, CLEC2L,
KRABD2, SULT1A4, RHD, ADCK5, FLT4, PFKFB1, BMF, TJP2, NPAS1, STK32B, LST1, UNC13A, DSC3, ABTB2, HAVCR2, SYNM, C3, PHYHIP, TPD52, MYBPHL, RBBP9, SLC23A1, LRCH2, MAGEB6, DAND5,
ID2, CCDC88B, MMP14, DMRTB1, CXADR, TPPP3, BEGAIN, FAM138C, ABCC3, LRRC61, DNAJB2, CAV1, HYI, DHRS9, GAL3ST4, USP18, LGR6, LIMD2, CADPS2, PTPRZ1, PDK4, AMHR2, C2, TFAP2E, IFIT1,
EEF1A2, MAP3K6, RTBDN, TMOD2, TLN2, ARMC3, RPLP0P2, GRIN1, ARHGEF40, ITGA7, CYP2E1, SYCE2, MNDA, TNXB, FCGR3A, ZNF470, IRF7, ABCC11, SLC45A2, YPEL4, SNORD22, MAN2A2, PIGZ, C20orf202, PDZK1IP1,
MNX1, PIK3IP1, THBS4, NXF2, GRB7, B3GNT4, ITGB7, SEMA7A, MXD4, NLRP4, C8orf74, TPPP, BCL6, YBX2, CD72, CTSF, DPF3, CHN1, TEX12, CHKB-CPT1B, SHISA4, BMP10, FES, VCX3A, TRIM73,
IL17RE, NEIL1, ANKRD20A2P, FAM41C, PTCH2, PPL, LRRC56, WNK2, TF, SLC15A2, PLEKHG6, CPLX1, SLC4A4, GJC3, CELF6, CD69, EFEMP1, HECW2, NPC1L1, HLA-DMA, TRIOBP, ETV2, ID3, BOLA1, ADD2,
P2RY11, CARMIL1, BEND2, CREB5, WHRN, CNN1, SCARF1, CFAP96, MTMR11, KISS1R, NTS, DHRS4L2, SPON2, PAGE2B, SFXN3, KCND1, CA1, MTSS1, LGALS3BP, TSPAN7, HBA2, FAM186B, ADAM32, MYO16, IQUB,
MC1R, MYO18B, RAPGEF4, LYPD5, SSH3, TSKS, PTPRF, FBXO24, DNAH1, GCKR, ACSF2, TMTC2, TMEM156, LY6G6F, BSN, SH2D1B, PACS2, RPA4, CXCL16, MX2, SH2D6, UNC5B, YPEL3, HEYL, IL17RC,
PPP1R3C, GNAZ, BCAN, ATP8A2, PSD2, GRIN2C, UNC5C, RP1L1, PIWIL2, DNM3, COLQ, PATL2, F8, ANXA1, SGCE, H2BC17, HBA1, FAM178B, C1orf56, RAPGEF3, OSM, PDE1B, GSTM2, RHOH, RGS20,
SULT1A3, ABTB1, CSTA, SIGLEC10, OSCAR, RYR2, RHBDF1, CD82, CACNA2D2, HEPACAM2, FJX1, TMEM191A, PCOLCE2, ABCG2, ENO2, GON7, ATP8B4, F12, KLC3, SEMA3E, SOX5, SPARCL1, SPTBN4, WASH2P, CTSB,
TFPI2, CCDC102A, HSF4, TCEAL5, TSHZ3, XAGE2, DMBX1, WIPF3, BLVRB, GIMAP2, BRD1, ACSM1, RCAN3, CEL, CNTD1, GPD1, KLK8, TMEM8B, MYO7A, PIK3R5, OR2A20P, LRRC70, PNMA5, LOC401242, MECOM
